Organism: Homo sapiens
Source: Harmonizome dataset Tahoe Therapeutics Tahoe 100M Perturbation Atlas
Set type: drug perturbation
Association: gene-drug perturbation associations by differential expression of gene following drug perturbation
Measurement: gene expression by RNA-seq

Increased expression (100):
DCBLD2 KCNMA1 TRIO POTEF FNDC3B DST SPTBN1 PRELID2 AHNAK MYH9 NAV1 HSP90AB1 NAV2 PALM2AKAP2 HNRNPA2B1 HDAC9 GBE1 LDHA VCL TPM3 MSN FLNA HIVEP2 MYOF CDH13
MAP1B COL5A2 SPTAN1 MACF1 NEK7 RUNX1 INTS6 PICALM PTPN14 VEGFA PLEC UAP1 PBX3 PLOD2 ADAM9 STAT1 CTNNA1 EIF4G2 GLIS3 GLS2 AKT3 HUWE1 TEAD1 DOCK5 MBNL2
SDK1 SEPTIN9 EFNA5 EGFR SAMD9 DSPP GPC6 TENM3 NHS CRIM1 LNPEP FBXL7 LAMC1 AUTS2 MAP4K4 HIVEP3 ATXN1 PTK2 EIF4G1 CD44 YWHAQ MBNL1 SLC8A1 ANO6 SMYD3
ZSWIM6 TAOK1 APP LCOR LHFPL2 XKR6 NOTCH2 YWHAG LPP ANXA1 NFE2L1 TNIP1 MB21D2 MCL1 USP9X FLNB MPRIP SMG1 ZC3H11A SMAD3 SAMD4A ADD1 FAM219A PARP14 TRIP12

Decreased expression (100):
- VIM (vimentin)
- TMSB10 (thymosin beta 10)
- IGFBP3 (insulin like growth factor binding protein 3)
- GAPDH (glyceraldehyde-3-phosphate dehydrogenase)
- S100A6 (S100 calcium binding protein A6)
- PLAT (plasminogen activator, tissue type)
- CSTB (cystatin B)
- MT2A (metallothionein 2A)
- SPARC (secreted protein acidic and cysteine rich)
- S100A10 (S100 calcium binding protein A10)
- PTMA (prothymosin alpha)
- LMNA (lamin A/C)
- ABI3BP (ABI family member 3 binding protein)
- SLC38A1 (solute carrier family 38 member 1)
- HLA-B (major histocompatibility complex, class I, B)
- CAVIN1 (caveolae associated protein 1)
- DIRAS3 (DIRAS family GTPase 3)
- TPT1 (tumor protein, translationally-controlled 1)
- SUCNR1 (succinate receptor 1)
- NDRG1 (N-myc downstream regulated 1)
- HSP90B1 (heat shock protein 90 beta family member 1)
- MARCKS (myristoylated alanine rich protein kinase C substrate)
- S100A4 (S100 calcium binding protein A4)
- PODXL (podocalyxin like)
- SERPINE2 (serpin family E member 2)
- HSPA5 (heat shock protein family A (Hsp70) member 5)
- PRSS23 (serine protease 23)
- CD99 (CD99 molecule (Xg blood group))
- AKAP12 (A-kinase anchoring protein 12)
- FN1 (fibronectin 1)
- CCND1 (cyclin D1)
- FTL (ferritin light chain)
- IFITM3 (interferon induced transmembrane protein 3)
- MT1X (metallothionein 1X)
- RRBP1 (ribosome binding protein 1)
- GNAS (GNAS complex locus)
- ADAMTS6 (ADAM metallopeptidase with thrombospondin type 1 motif 6)
- SCD (stearoyl-CoA desaturase)
- NUCKS1 (nuclear casein kinase and cyclin dependent kinase substrate 1)
- B2M (beta-2-microglobulin)
- IFITM1 (interferon induced transmembrane protein 1)
- RABGEF1 (RAB guanine nucleotide exchange factor 1)
- CALM1 (calmodulin 1)
- RPL35A (ribosomal protein L35a)
- HLA-C (major histocompatibility complex, class I, C)
- TPM4 (tropomyosin 4)
- S100A11 (S100 calcium binding protein A11)
- THBS2 (thrombospondin 2)
- COL1A2 (collagen type I alpha 2 chain)
- EIF1 (eukaryotic translation initiation factor 1)
- WSB1 (WD repeat and SOCS box containing 1)
- TM4SF1 (transmembrane 4 L six family member 1)
- ARPC2 (actin related protein 2/3 complex subunit 2)
- VDAC1 (voltage dependent anion channel 1)
- ACTG1 (actin gamma 1)
- MYL12B (myosin light chain 12B)
- IFI16 (interferon gamma inducible protein 16)
- RPS24 (ribosomal protein S24)
- ARL6IP1 (ARL6 interacting reticulophagy regulator 1)
- P4HA2 (prolyl 4-hydroxylase subunit alpha 2)
- RPL34 (ribosomal protein L34)
- MYL12A (myosin light chain 12A)
- KPNB1 (karyopherin subunit beta 1)
- KDM3A (lysine demethylase 3A)
- CKAP4 (cytoskeleton associated protein 4)
- PSMA7 (proteasome 20S subunit alpha 7)
- H3-3B (H3.3 histone B)
- ACBD3 (acyl-CoA binding domain containing 3)
- COL3A1 (collagen type III alpha 1 chain)
- RPS8 (ribosomal protein S8)
- ISG15 (ISG15 ubiquitin like modifier)
- MYADM (myeloid associated differentiation marker)
- GADD45A (growth arrest and DNA damage inducible alpha)
- PRRC2C (proline rich coiled-coil 2C)
- LMAN1 (lectin, mannose binding 1)
- TUBB4B (tubulin beta 4B class IVb)
- IFI6 (interferon alpha inducible protein 6)
- MX2 (MX dynamin like GTPase 2)
- CALM2 (calmodulin 2)
- SH3BP5 (SH3 domain binding protein 5)
- YWHAB (tyrosine 3-monooxygenase/tryptophan 5-monooxygenase activation protein beta)
- LRRC17 (leucine rich repeat containing 17)
- ZMYND8 (zinc finger MYND-type containing 8)
- HLA-A (major histocompatibility complex, class I, A)
- KRT81 (keratin 81)
- GCC2 (GRIP and coiled-coil domain containing 2)
- HSPB1 (heat shock protein family B (small) member 1)
- RAB1A (RAB1A, member RAS oncogene family)
- PDIA3 (protein disulfide isomerase family A member 3)
- P4HA1 (prolyl 4-hydroxylase subunit alpha 1)
- RNF168 (ring finger protein 168)
- COL1A1 (collagen type I alpha 1 chain)
- SEC61G (SEC61 translocon subunit gamma)
- ZC3HAV1 (zinc finger CCCH-type containing, antiviral 1)
- PLAUR (plasminogen activator, urokinase receptor)
- BTG1 (BTG anti-proliferation factor 1)
- SPAG9 (sperm associated antigen 9)
- ID1 (inhibitor of DNA binding 1)
- NAP1L1 (nucleosome assembly protein 1 like 1)
- ZFP36L1 (ZFP36 like 1 zinc finger CCCH-type)

Set: Salicylic acid_A-172
Salicylic acid perturbation in A-172 cell line (Tahoe Therapeutics)
